Gene set: CPC017 MCF7 24H-pp 2-10.0
Species: Homo sapiens
Database: Enrichr library LINCS L1000 Chem Pert
Set type: genes differentially expressed after treatment with a drug or compound
Resource: https://clue.io/

Up-regulated or higher (59):
- ACTG1 (actin gamma 1)
- ADCY9 (adenylate cyclase 9)
- ADCYAP1 (adenylate cyclase activating polypeptide 1)
- ADD3 (adducin 3)
- AK2 (adenylate kinase 2)
- AKT1 (AKT serine/threonine kinase 1)
- ALDH3B1 (aldehyde dehydrogenase 3 family member B1)
- AMACR (alpha-methylacyl-CoA racemase)
- ARHGAP19 (Rho GTPase activating protein 19)
- ARHGAP22 (Rho GTPase activating protein 22)
- ASAP2 (ArfGAP with SH3 domain, ankyrin repeat and PH domain 2)
- ASCL1 (achaete-scute family bHLH transcription factor 1)
- ATF4 (activating transcription factor 4)
- ATP2A3 (ATPase sarcoplasmic/endoplasmic reticulum Ca2+ transporting 3)
- AURKA (aurora kinase A)
- BET1 (Bet1 golgi vesicular membrane trafficking protein)
- BHLHE40 (basic helix-loop-helix family member e40)
- BLCAP (BLCAP apoptosis inducing factor)
- BRD3OS (BRD3 opposite strand)
- BTN3A2 (butyrophilin subfamily 3 member A2)
- C6orf15 (chromosome 6 open reading frame 15)
- CARMIL1 (capping protein regulator and myosin 1 linker 1)
- CASP10 (caspase 10)
- CASP6 (caspase 6)
- CAST (calpastatin)
- CD84 (CD84 molecule)
- CDKN2D (cyclin dependent kinase inhibitor 2D)
- CHD4 (chromodomain helicase DNA binding protein 4)
- CHKB (choline kinase beta)
- CLASP2 (cytoplasmic linker associated protein 2)
- CLN5 (CLN5 lysosomal BMP synthase)
- DNPEP (aspartyl aminopeptidase)
- ELP4 (elongator acetyltransferase complex subunit 4)
- EPHX2 (epoxide hydrolase 2)
- EPOR (erythropoietin receptor)
- ETV2 (ETS variant transcription factor 2)
- FAM120A (family with sequence similarity 120 member A)
- FASTKD2 (FASTK mitochondrial RNA regulator 2)
- FRS2 (fibroblast growth factor receptor substrate 2)
- GNAQ (G protein subunit alpha q)
- HMGCS1 (3-hydroxy-3-methylglutaryl-CoA synthase 1)
- HNRNPH2 (heterogeneous nuclear ribonucleoprotein H2)
- HTR5A (5-hydroxytryptamine receptor 5A)
- IER3 (immediate early response 3)
- IL22RA1 (interleukin 22 receptor subunit alpha 1)
- INTS3 (integrator complex subunit 3)
- ITGAE (integrin subunit alpha E)
- MAPKBP1 (mitogen-activated protein kinase binding protein 1)
- MCM3 (minichromosome maintenance complex component 3)
- MTCL1 (microtubule crosslinking factor 1)
- OR10J1 (olfactory receptor family 10 subfamily J member 1)
- POP4 (POP4 ribonuclease P/MRP subunit)
- PROS1 (protein S)
- PSMA7 (proteasome 20S subunit alpha 7)
- PSRC1 (proline and serine rich coiled-coil 1)
- PXMP2 (peroxisomal membrane protein 2)
- TCERG1 (transcription elongation regulator 1)
- TGFB2 (transforming growth factor beta 2)
- WASHC4 (WASH complex subunit 4)

Down-regulated or lower (22):
- ADD1 (adducin 1)
- AP3S2 (adaptor related protein complex 3 subunit sigma 2)
- APC2 (APC regulator of Wnt signaling pathway 2)
- API5 (apoptosis inhibitor 5)
- ARFIP1 (ARF interacting protein 1)
- C6orf62 (chromosome 6 open reading frame 62)
- CD24 (CD24 molecule)
- CHD9 (chromodomain helicase DNA binding protein 9)
- CHRNA4 (cholinergic receptor nicotinic alpha 4 subunit)
- CYP2C9 (cytochrome P450 family 2 subfamily C member 9)
- DAXX (death domain associated protein)
- DDT (D-dopachrome tautomerase)
- DTNB (dystrobrevin beta)
- EPHA4 (EPH receptor A4)
- GNAI3 (G protein subunit alpha i3)
- GTF2E2 (general transcription factor IIE subunit 2)
- HPGDS (hematopoietic prostaglandin D synthase)
- MTMR1 (myotubularin related protein 1)
- NPR2 (natriuretic peptide receptor 2)
- NR3C1 (nuclear receptor subfamily 3 group C member 1)
- OPLAH (5-oxoprolinase, ATP-hydrolysing)
- RFX5 (regulatory factor X5)
